Organism: Mus musculus
Source: Enrichr library TF Perturbations Followed by Expression
Set type: genes differentially expressed after knockdown, knockout, mutation or overexpression of the named gene
Resource: http://www.ncbi.nlm.nih.gov/geo/

Up-regulated or higher (274):
Abcg2, Actc1, ADSS, Ahcy, Aldh1a2, Amot, Anp32e, Ap3s1, Apex1, Apoa1, Apoa2, Apoa4, Apoc2, Apoe, Apom, Arcn1, Arl1, Arl2bp, Arl6ip1, Armcx2, Atp5f1a, Atp5f1b, Atp5f1c, Atp5mc3, Bccip,
Bex3, Bex4, Bhlhb9, Blmh, Bnip3, Bzw1, Calm2, Capza2, Cbfb, Cbx3, Ccna2, Ccnb1, Cd24a, Cdk1, Cdk2ap1, Cdk4, Chchd2, Chordc1, Cks1b, Cks2, Clic6, Clns1a, Cmpk1, Cnbp, Cops2,
Crabp2, Csde1, Cse1l, Ctnnb1, Ctps1, Ctsc, Ctsh, Cubn, Cyb5a, Cyp26a1, Dab2, Dctpp1, Dek, Dhx15, Dnaja1, Dnajc7, Dnajc8, Dpy30, Dstn, Dynll1, Eef1a1, Eef1b2, Eef1e1, Eif1ax, Eif3e,
Eif4g2, Eif5a, Emb, Erh, Exosc9, Ezh2, F2r, Fau, Fcf1, Fen1, Fgg, Fkbp3, Fnbp1l, Fth1, G3bp2, Gapdh, Gar1, Gcsh, Gdi2, Gja1, Gldc, Cycs, Gnai3, Golga7, Gpc3,
Grb10, Greb1l, Grsf1, Gsta4, H2az1, H3f3a, H3f3b, H4c3, Hadh, Higd2a, Hint1, Hmgb1, Hmgb3, Hmgn1, Hnrnpa0, Hnrnpa3, Hnrnpc, Hnrnph3, Hnrnpll, Hnrnpm, Hoxa1, Hspd1, Ifitm1, Igfbp4, Immp1l,
Ivns1abp, Kars1, Kpna2, Lap3, Laptm4b, Lbr, Ldha, Lin28a, Lsm3, Lsm8, Magoh, Manf, Matr3, Mcm7, Mest, Mettl9, Morf4l2, Mrps18c, Msantd4, Naca, Nae1, Nap1l1, Ndfip1, Ndufs1, Ndufv2,
Nedd4, Nono, Npl, Npm1, Nup37, Oat, Id3, Paics, Paip2, Park7, Pcbd1, Pcna, Pdha1, Pdzk1, Pgk1, Pgrmc1, Phf5a, Pkm, Polr2c, Rbp4, Pomp, Ppa1, Ppia, Ppp1cc, Prdx1,
Prmt1, Psma2, Psma3, Psmb6, Psmd14, Psmd2, Ptch1, Ptma, Pmp22, Rab1a, Rab7, Ran, Rap1b, Rbbp4, Rbm3, Rbm7, Rdx, Rnf7, Romo1, Rpl10, Rpl15, Rpl22, Rpl22l1, Rpl27, Rpl31,
Rpl38, Rpl39, Rpl6, Rpl7a, Rplp1, Rps11, Rps12, Rps17, Rps2, Rps23, Rps27a, Rps27l, Rps3, Rps4x, Rps6ka6, Rtca, Sar1b, Tdh, Sec11a, Selenop, Serp1, Sgk1, Sinhcaf, Slc13a4, Slc16a1,
Slc25a3, Slc25a5, Slc2a2, Slc2a3, Slc39a8, Slc7a9, Smim15, Snhg8, Snrpe, Snrpg, Snu13, Spcs2, Spcs3, Sptssa, Srp9, Srsf1, Srsf5, Srsf6, Srsf7, Ssr3, Stmn1, Stx7, Sumo1, Sumo2, Taf13,
Tbca, Tceal8, Tcp1, Tmem165, Tomm20, Tomm5, Tpt1, Tra2b, Tspan13, Tspan6, Ttr, Tuba1b, Txndc17, Uba2, Ube2e1, Ufc1, Ugdh, Vbp1, Vdac3, Vps26a, Vps35, Ywhae, Ywhaq, Zranb2

Down-regulated or lower (250):
Acadvl, Actg1, Ada, Adcy7, Adgrf5, Adm, Ahsp, Alad, Aldoa, Ampd2, Ankrd11, Anp32b, Anxa2, Anxa5, Apob, Aprt, Asns, Atad3a, Atp5f1d, Basp1, Bptf, Brd2, Brd4, Cald1, Ccar1,
Cct5, Cct7, Cd9, Cdk11b, Cdkn1c, Cdt1, Chchd10, Chd4, Ckb, Col4a1, Col4a2, Cox4i1, Cox6a1, Cpsf3, Creld2, Cs, Ctsd, Cyc1, Dctn1, Dis3, Dnmt1, Drosha, Dsp, Dus1l, Dusp9,
Dvl1, E2f7, Edf1, Eef1g, Eif3a, Eif3c, Eif3d, Eif3f, Eif3i, Eif4ebp1, Elob, Elovl1, Elovl5, Elp2, Eprs1, Ero1a, Errfi1, Esam, Fat1, Fdx1, Fhip2b, Fos, Galk1, Gjb3, Gjb5,
Glrx5, Gnl2, Gpatch4, Gsn, Gtf2f1, Hars1, Hk2, Hmbs, Hmgn5, Hnrnpu, Hnrnpul1, Hoxc8, Hsp90ab1, Hsp90b1, Hspb1, Hsph1, Idh3g, Ier3, Igf2bp2, Impdh2, Ints5, Ipo4, Kcnk6, Kdm6b, Klhl22,
Krt18, Krt19, Krt7, Krt8, Lama1, Lamb1, Lamp1, Larp1, Larp4b, Ldoc1, Lgals1, Lgals3, Lyar, Macroh2a1, Mageb16, Malat1, Man2c1, Mars1, Mdh2, Meg3, Mettl3, Mid1, Mki67, Mpzl1, Mrfap1,
MT2A, Psap, Mthfd2, Myadm, Mybbp1a, Nans, Ndrg1, Ndufa13, Ndufb10, Ndufs2, Ndufs7, Ndufv1, Ndufv3, Nhp2, Nisch, Noct, Nolc1, Nop56, NR1I4, Nudc, Pabpc4, Pabpn1, Pacsin2, Pdap1, Pdcd11,
Pfdn6, Pfn1, Pgd, Phf10, Phlda2, Phrf1, Piezo1, Pigq, Pitrm1, Plac1, Plac8, Plet1, Plin2, Pold1, Polr2b, Ppan, Ppib, Ppid, Pprc1, Procr, Prpf6, Prrc2c, Psmb5, Ptgr1, Ralbp1,
Rbms1, Rpl13, Rpl19, Rpl21, Rpl26, Rpl28, Rpl36, Rpl36al, Rpl37a, Rplp2, Rpn1, Rps10, Rps15, Rps19, Rps25, RPS4XP3, Rrbp1, Rrp15, S100a6, Samm50, Sap30l, Sars1, Sbds, Sbsn, Scarb1,
Sct, Sdc1, Sf3a2, Sfmbt2, Sin3b, Slc2a1, Smarca4, Smc1a, Smc4, Snrnp200, Snrpd2, Snx17, Sptan1, Sptbn1, Srm, Srrm1, Srrm2, Srrt, Ssb, Ssrp1, T, Tbrg1, Tfap2c, Tfpi, Tgm2,
Tinagl1, Tkt, Tmbim1, Tpi1, Tpm2, Tpm4, Tpr, Trim25, Tsr1, Tubb6, Ubc, Uba52, Ubxn1, Upf3a, Upp1, Urod, Usp10, Utp20, Vasp, Vcp, Wdr6, Wnk1, Xist, Zc3h11a, Zc3h18

Gene set: RUNX1 KO MOUSE GSE2592 CREEDSID GENE 277
Study: GSE2592
